# Rt qpcr primer sequences, PMC5527100 (Table2)

Organism: Homo sapiens
Source: Enrichr library Table Mining of CRISPR Studies
Set type: hits from tables of published CRISPR screens

Genes (12):
- AGGRECAN
- COL10A1 (collagen type X alpha 1 chain)
- COL2A1 (collagen type II alpha 1 chain)
- MEF2C (myocyte enhancer factor 2C)
- NKX3-2 (NK3 homeobox 2)
- OSTEOCALCIN
- POP4 (POP4 ribonuclease P/MRP subunit)
- RPP30 (ribonuclease P/MRP subunit p30)
- RPP40 (ribonuclease P/MRP subunit p40)
- RSAD2 (radical S-adenosyl methionine domain containing 2)
- RUNX2 (RUNX family transcription factor 2)
- SOX9 (SRY-box transcription factor 9)

Study: PMC5527100
